Gene list: BRD-K90382497_GW-843682X_HA1E_24_h_1.11_um
Species: Homo sapiens
Database: Harmonizome dataset LINCS L1000 CMAP Signatures of Differentially Expressed Genes for Small Molecules
Set type: small molecule perturbation
Association: gene-small molecule associations by differential expression of gene following small molecule perturbation
Measurement: gene expression by L1000 assay

Increased expression (43):
1060P11.3, APOE, BMP2, C2CD2L, CBLB, CD44, CHI3L1, CYB561, DLK1, DNAJC6, EFHD1, G0S2, H1-2, H2AC6, H2BC12, H2BC12L, H2BC7, HSP90AB1, KCTD12, LMO2, MCUR1, MEF2C, MUC1, NELL2, NR4A2,
OSBPL3, PADI2, PCOLCE, PLK2, RGCC, RTCA, S100A9, SAT1, SATB2, SDC2, SEC14L1, SERPINB6, SLC39A8, SOD2, SQOR, STX1A, TNFAIP6, VNN1

Decreased expression (53):
AKAP12, AKR1B10, ALDH1A1, ALDH3A1, ANG, AQP3, ATP1B1, BCHE, BHLHE40, CCL19, CCL2, CPA3, CREB1, DHCR7, EGLN3, FABP4, FGFR2, FMO2, GATM, GDF15, GPX2, GSTA4, HELLS, HMGCS1, HOPX,
HPGD, IDH2, IL32, IMPA2, INSIG1, KRT1, LANCL1, LYZ, MFAP4, NFKBIA, NREP, OAS1, PCP4, PDLIM3, RBPMS, REEP1, RHOB, RNASE4, SLCO4A1, SOX4, SQLE, TCN1, THAP11, TM7SF2, TNFSF10,
TNS1, TSPAN8, VAV3
